CPC019 MCF7 6H-BRD-K00627859-10.0
Homo sapiens, Enrichr library LINCS L1000 Chem Pert

Set type: genes differentially expressed after treatment with a drug or compound
Resource: https://clue.io/

Up-regulated or higher (131):
- KAZN (kazrin, periplakin interacting protein)
- GBE1 (1,4-alpha-glucan branching enzyme 1)
- ADCYAP1 (adenylate cyclase activating polypeptide 1)
- PPIG (peptidylprolyl isomerase G)
- DPT (dermatopontin)
- ARHGEF18 (Rho/Rac guanine nucleotide exchange factor 18)
- PRY (PTPN13 like Y-linked)
- GAPDH (glyceraldehyde-3-phosphate dehydrogenase)
- PODNL1 (podocan like 1)
- COPS8 (COP9 signalosome subunit 8)
- APLP1 (amyloid beta precursor like protein 1)
- KAT7 (lysine acetyltransferase 7)
- ECPAS (Ecm29 proteasome adaptor and scaffold)
- ADPRH (ADP-ribosylarginine hydrolase)
- ARID4B (AT-rich interaction domain 4B)
- GRN (granulin precursor)
- CACNA1D (calcium voltage-gated channel subunit alpha1 D)
- ACADL (acyl-CoA dehydrogenase long chain)
- KLF3-AS1 (KLF3 antisense RNA 1)
- CDC5L (cell division cycle 5 like)
- RASL10A (RAS like family 10 member A)
- CEP85 (centrosomal protein 85)
- IGHM (immunoglobulin heavy constant mu)
- FZD9 (frizzled class receptor 9)
- IQGAP1 (IQ motif containing GTPase activating protein 1)
- SLC27A3 (solute carrier family 27 member 3)
- SPACA9 (sperm acrosome associated 9)
- AGRN (agrin)
- AKR1C3 (aldo-keto reductase family 1 member C3)
- CAPN9 (calpain 9)
- MELK (maternal embryonic leucine zipper kinase)
- GALR2 (galanin receptor 2)
- CD164 (CD164 molecule)
- KCNK7 (potassium two pore domain channel subfamily K member 7)
- GHR (growth hormone receptor)
- CPNE6 (copine 6)
- ASPH (aspartate beta-hydroxylase)
- CTNNA1 (catenin alpha 1)
- DST (dystonin)
- CRH (corticotropin releasing hormone)
- ANXA11 (annexin A11)
- CCNA2 (cyclin A2)
- ZSCAN32 (zinc finger and SCAN domain containing 32)
- CDK13 (cyclin dependent kinase 13)
- CALCRL (calcitonin receptor like receptor)
- DDX60 (DExD/H-box helicase 60)
- ZNF862 (zinc finger protein 862)
- CD8B (CD8 subunit beta)
- ADCK2 (aarF domain containing kinase 2)
- INPP4B (inositol polyphosphate-4-phosphatase type II B)
- ADH5 (alcohol dehydrogenase 5 (class III), chi polypeptide)
- TAF7L (TATA-box binding protein associated factor 7 like)
- MACROH2A1 (macroH2A.1 histone)
- NSMAF (neutral sphingomyelinase activation associated factor)
- KCNQ1 (potassium voltage-gated channel subfamily Q member 1)
- FSHB (follicle stimulating hormone subunit beta)
- LDLRAP1 (low density lipoprotein receptor adaptor protein 1)
- KANSL2 (KAT8 regulatory NSL complex subunit 2)
- E2F3 (E2F transcription factor 3)
- GTPBP8 (GTP binding protein 8)
- PLS1 (plastin 1)
- DDR1 (discoidin domain receptor tyrosine kinase 1)
- CDC27 (cell division cycle 27)
- ART3 (ADP-ribosyltransferase 3 (inactive))
- NEU2 (neuraminidase 2)
- REX1BD (required for excision 1-B domain containing)
- CTSS (cathepsin S)
- PTK2B (protein tyrosine kinase 2 beta)
- ARL4C (ARF like GTPase 4C)
- XK (X-linked Kx blood group antigen, Kell and VPS13A binding protein)
- ATP6V0A1 (ATPase H+ transporting V0 subunit a1)
- H2BC21 (H2B clustered histone 21)
- BAX (BCL2 associated X, apoptosis regulator)
- ANK2 (ankyrin 2)
- LOXL1 (lysyl oxidase like 1)
- APOE (apolipoprotein E)
- HIC2 (HIC ZBTB transcriptional repressor 2)
- CFH (complement factor H)
- AQP1 (aquaporin 1 (Colton blood group))
- DHRS2 (dehydrogenase/reductase 2)
- RABL6 (RAB, member RAS oncogene family like 6)
- FZD7 (frizzled class receptor 7)
- EPHX2 (epoxide hydrolase 2)
- FBXO24 (F-box protein 24)
- LEF1 (lymphoid enhancer binding factor 1)
- MAPRE2 (microtubule associated protein RP/EB family member 2)
- INO80B (INO80 complex subunit B)
- NR2F6 (nuclear receptor subfamily 2 group F member 6)
- DOCK2 (dedicator of cytokinesis 2)
- PKP3 (plakophilin 3)
- KIAA0319L (KIAA0319 like)
- CD59 (CD59 molecule (CD59 blood group))
- ACOT9 (acyl-CoA thioesterase 9)
- AMZ2 (archaelysin family metallopeptidase 2)
- COPS7B (COP9 signalosome subunit 7B)
- DDX17 (DEAD-box helicase 17)
- CCDC144A (coiled-coil domain containing 144A)
- HSPA13 (heat shock protein family A (Hsp70) member 13)
- RIPOR1 (RHO family interacting cell polarization regulator 1)
- CYLD (CYLD lysine 63 deubiquitinase)
- MCOLN1 (mucolipin TRP cation channel 1)
- DNAH3 (dynein axonemal heavy chain 3)
- AGPAT3 (1-acylglycerol-3-phosphate O-acyltransferase 3)
- RUFY3 (RUN and FYVE domain containing 3)
- FRMPD4 (FERM and PDZ domain containing 4)
- CD3E (CD3 epsilon subunit of T-cell receptor complex)
- ITPR2 (inositol 1,4,5-trisphosphate receptor type 2)
- CNNM3 (cyclin and CBS domain divalent metal cation transport mediator 3)
- SPIDR (scaffold protein involved in DNA repair)
- CYP2A6 (cytochrome P450 family 2 subfamily A member 6)
- ARF6 (ARF GTPase 6)
- ABCC3 (ATP binding cassette subfamily C member 3)
- BNIP3 (BCL2 interacting protein 3)
- CRISP1 (cysteine rich secretory protein 1)
- CEP83 (centrosomal protein 83)
- CRNN (cornulin)
- DPM2 (dolichyl-phosphate mannosyltransferase subunit 2, regulatory)
- DHRS12 (dehydrogenase/reductase 12)
- MAPKAPK5 (MAPK activated protein kinase 5)
- TATDN2 (TatD DNase domain containing 2)
- APLNR (apelin receptor)
- ASRGL1 (asparaginase and isoaspartyl peptidase 1)
- GYS1 (glycogen synthase 1)
- GYG2 (glycogenin 2)
- CD93 (CD93 molecule)
- CHIT1 (chitinase 1)
- KHDRBS3 (KH RNA binding domain containing, signal transduction associated 3)
- HSPH1 (heat shock protein family H (Hsp110) member 1)
- GRK6 (G protein-coupled receptor kinase 6)
- ELK1 (ETS transcription factor ELK1)
- ANGPT2 (angiopoietin 2)

Down-regulated or lower (92):
DIPK2B, CADM4, JMJD6, FAM171A1, BBS4, MNAT1, ATAD3A, AIP, ZNF780B, DAXX, HBB, FBXO11, NPRL3, MOG, FBXW10B, URI1, SPAG7, ADCY9, VIPAS39, DNAH6, IFNA2, DMAC2L, ASIC2, S100A13, DKK3,
CCNH, OAZ2, DBP, LPGAT1, P2RY13, BMP7, CD3G, EXOSC4, EI24, CPPED1, GPR161, EYA2, TRAPPC6A, IL16, RAB11FIP2, LINC01565, CDC14A, CYP51A1, GOSR2, ASGR1, CDC14B, CEP57, AATF, PPP1R26, ABHD2,
CEP104, PCM1, ATP5MG, CELA2B, NUDT21, AP1M2, ALDOC, CCHCR1, ASB4, CACNG2, ATP2A3, ARL6IP4, ARHGAP33, KCNK5, ADRA1A, CAPZA2, ENPP1, TUBB6, CR2, CCNT2, ADSL, DIPK1A, CTRB2, AFF1, FHL2,
AAGAB, NUSAP1, POLR2L, ARID4B, EHD2, PDE4DIP, TM4SF1, BAHCC1, ABCF1, HLA-DMA, FAM184A, DYRK1B, CISD1, HUS1, FN1, EIF5A, SMNDC1
